Organism: Homo sapiens
Source: Harmonizome dataset LINCS L1000 CMAP Signatures of Differentially Expressed Genes for Small Molecules
Set type: small molecule perturbation
Association: gene-small molecule associations by differential expression of gene following small molecule perturbation
Measurement: gene expression by L1000 assay

Increased expression (90):
- HOPX (HOP homeobox)
- TARBP1 (tRNA guanosine 2 -O-methyltransferase TARBP1)
- IKZF1 (IKAROS family zinc finger 1)
- CRYZ (crystallin zeta)
- ANP32E (acidic nuclear phosphoprotein 32 family member E)
- COL1A1 (collagen type I alpha 1 chain)
- ANXA1 (annexin A1)
- HEXIM1 (HEXIM P-TEFb complex subunit 1)
- RPS6KC1 (ribosomal protein S6 kinase C1)
- RSRP1 (arginine and serine rich protein 1)
- AHNAK (AHNAK nucleoprotein)
- ADAM28 (ADAM metallopeptidase domain 28)
- TSPAN8 (tetraspanin 8)
- IGFBP7 (insulin like growth factor binding protein 7)
- MELK (maternal embryonic leucine zipper kinase)
- NEAT1 (nuclear paraspeckle assembly transcript 1)
- PRAME (PRAME nuclear receptor transcriptional regulator)
- SLC4A4 (solute carrier family 4 member 4)
- ATP8A1 (ATPase phospholipid transporting 8A1)
- FLRT2 (fibronectin leucine rich transmembrane protein 2)
- ITGB1 (integrin subunit beta 1)
- CCND2 (cyclin D2)
- LMO2 (LIM domain only 2)
- 1060P11.3
- PSIP1 (PC4 and SRSF1 interacting protein 1)
- PRC1 (protein regulator of cytokinesis 1)
- SORD (sorbitol dehydrogenase)
- NT5E (5'-nucleotidase ecto)
- MACIR (macrophage immunometabolism regulator)
- SERPINE2 (serpin family E member 2)
- SERINC5 (serine incorporator 5)
- CTSV (cathepsin V)
- SMS (spermine synthase)
- LGR5 (leucine rich repeat containing G protein-coupled receptor 5)
- PTGS2 (prostaglandin-endoperoxide synthase 2)
- KYNU (kynureninase)
- TVP23B (trans-golgi network vesicle protein 23 homolog B)
- MAP3K4 (mitogen-activated protein kinase kinase kinase 4)
- SELL (selectin L)
- APOBEC3B (apolipoprotein B mRNA editing enzyme catalytic subunit 3B)
- GALNT10 (polypeptide N-acetylgalactosaminyltransferase 10)
- AKR1C2 (aldo-keto reductase family 1 member C2)
- GPATCH8 (G-patch domain containing 8)
- N4BP2L2 (NEDD4 binding protein 2 like 2)
- ADD3 (adducin 3)
- TXN (thioredoxin)
- PNISR (PNN interacting serine and arginine rich protein)
- RDH11 (retinol dehydrogenase 11)
- SEC31A (SEC31 homolog A, COPII component)
- ASAH1 (N-acylsphingosine amidohydrolase 1)
- BMI1 (BMI1 proto-oncogene, polycomb ring finger)
- ABCC4 (ATP binding cassette subfamily C member 4 (PEL blood group))
- GALNT3 (polypeptide N-acetylgalactosaminyltransferase 3)
- POLR2K (RNA polymerase II, I and III subunit K)
- NID2 (nidogen 2)
- UFL1 (UFM1 specific ligase 1)
- S100P (S100 calcium binding protein P)
- GCLC (glutamate-cysteine ligase catalytic subunit)
- ITM2A (integral membrane protein 2A)
- ME1 (malic enzyme 1)
- AKR1B10 (aldo-keto reductase family 1 member B10)
- RUFY3 (RUN and FYVE domain containing 3)
- FASTKD5 (FASTK mitochondrial RNA regulator 5)
- CENPU (centromere protein U)
- NTS (neurotensin)
- WNT5A (Wnt family member 5A)
- TNC (tenascin C)
- UBE2A (ubiquitin conjugating enzyme E2 A)
- PSMD10 (proteasome 26S subunit, non-ATPase 10)
- MYO6 (myosin VI)
- DRC9 (dynein regulatory complex subunit 9)
- MDFIC (MyoD family inhibitor domain containing)
- CSGALNACT1 (chondroitin sulfate N-acetylgalactosaminyltransferase 1)
- SACM1L (SAC1 like phosphatidylinositide phosphatase)
- MTSS1 (MTSS I-BAR domain containing 1)
- PLAAT4 (phospholipase A and acyltransferase 4)
- NBPF10 (NBPF member 10)
- PLAC8 (placenta associated 8)
- AKR1C3 (aldo-keto reductase family 1 member C3)
- STK26 (serine/threonine kinase 26)
- PCLAF (PCNA clamp associated factor)
- HACD2 (3-hydroxyacyl-CoA dehydratase 2)
- ITGAV (integrin subunit alpha V)
- MAP7 (microtubule associated protein 7)
- TSPAN7 (tetraspanin 7)
- AFF1 (ALF transcription elongation factor 1)
- AMFR (autocrine motility factor receptor)
- NAV3 (neuron navigator 3)
- ELOVL5 (ELOVL fatty acid elongase 5)
- AHR (aryl hydrocarbon receptor)

Decreased expression (81):
- TUBA1A (tubulin alpha 1a)
- LPL (lipoprotein lipase)
- THEMIS2 (thymocyte selection associated family member 2)
- ADH1B (alcohol dehydrogenase 1B (class I), beta polypeptide)
- FN1 (fibronectin 1)
- FGFR2 (fibroblast growth factor receptor 2)
- RGCC (regulator of cell cycle)
- PLEC (plectin)
- CYP4B1 (cytochrome P450 family 4 subfamily B member 1)
- CTSD (cathepsin D)
- DNMT3A (DNA methyltransferase 3 alpha)
- FBP1 (fructose-bisphosphatase 1)
- HSPB1 (heat shock protein family B (small) member 1)
- SLC27A3 (solute carrier family 27 member 3)
- TMEM259 (transmembrane protein 259)
- TGOLN2 (trans-golgi network protein 2)
- CDC25A (cell division cycle 25A)
- MYL9 (myosin light chain 9)
- SOX9 (SRY-box transcription factor 9)
- EEF1A2 (eukaryotic translation elongation factor 1 alpha 2)
- GAA (alpha glucosidase)
- ADORA2B (adenosine A2b receptor)
- FASN (fatty acid synthase)
- TSPAN4 (tetraspanin 4)
- EPAS1 (endothelial PAS domain protein 1)
- NUMA1 (nuclear mitotic apparatus protein 1)
- NEBL (nebulette)
- TEAD4 (TEA domain transcription factor 4)
- HNMT (histamine N-methyltransferase)
- IGFBP2 (insulin like growth factor binding protein 2)
- RFC2 (replication factor C subunit 2)
- FHL1 (four and a half LIM domains 1)
- STXBP2 (syntaxin binding protein 2)
- RARRES2 (retinoic acid receptor responder 2)
- BSG (basigin (Ok blood group))
- ZFP36L1 (ZFP36 like 1 zinc finger CCCH-type)
- COL4A2 (collagen type IV alpha 2 chain)
- AKAP1 (A-kinase anchoring protein 1)
- IGHD (immunoglobulin heavy constant delta)
- TNNT1 (troponin T1, slow skeletal type)
- PUF60 (poly(U) binding splicing factor 60)
- ZYX (zyxin)
- SRPRA (SRP receptor subunit alpha)
- CRK (CRK proto-oncogene, adaptor protein)
- ACTG2 (actin gamma 2, smooth muscle)
- TXNIP (thioredoxin interacting protein)
- RNH1 (ribonuclease/angiogenin inhibitor 1)
- FAM107A (family with sequence similarity 107 member A)
- CIRBP (cold inducible RNA binding protein)
- THBS1 (thrombospondin 1)
- TCL1A (TCL1 family AKT coactivator A)
- CXCL6 (C-X-C motif chemokine ligand 6)
- PRUNE2 (prune homolog 2 with BCH domain)
- KCTD12 (potassium channel tetramerization domain containing 12)
- CRIP2 (cysteine rich protein 2)
- CEBPA (CCAAT enhancer binding protein alpha)
- SAMD4A (sterile alpha motif domain containing 4A)
- ZFP36L2 (ZFP36 like 2 zinc finger CCCH-type)
- CD52 (CD52 molecule)
- NNMT (nicotinamide N-methyltransferase)
- CHI3L1 (chitinase 3 like 1)
- CCN2 (cellular communication network factor 2)
- PCSK1N (proprotein convertase subtilisin/kexin type 1 inhibitor)
- ARHGDIA (Rho GDP dissociation inhibitor alpha)
- FABP4 (fatty acid binding protein 4)
- MYBL2 (MYB proto-oncogene like 2)
- TWF2 (twinfilin actin binding protein 2)
- STIP1 (stress induced phosphoprotein 1)
- BCL6 (BCL6 transcription repressor)
- ACTN1 (actinin alpha 1)
- LAMP1 (lysosome associated membrane protein 1)
- ZNF652 (zinc finger protein 652)
- FLNA (filamin A)
- SDC2 (syndecan 2)
- IGHM (immunoglobulin heavy constant mu)
- NUCB1 (nucleobindin 1)
- SHB (SH2 domain containing adaptor protein B)
- ATP2A3 (ATPase sarcoplasmic/endoplasmic reticulum Ca2+ transporting 3)
- LAPTM5 (lysosomal protein transmembrane 5)
- SMARCD2 (SWI/SNF related BAF chromatin remodeling complex subunit D2)
- SOX4 (SRY-box transcription factor 4)

Set: BRD-K33164466_-666_HEPG2_6.0_h_10.0_um
